Organism: Homo sapiens
Source: Enrichr library LINCS L1000 Chem Pert
Set type: genes differentially expressed after treatment with a drug or compound
Resource: https://clue.io/

Up-regulated or higher (60):
HTR5A, ACAA2, NOS3, SMC1A, CRISP1, EMC7, GRIK1, IFNGR1, TAX1BP1, ENDOU, TDP2, TCP10L3, TANC2, HSPH1, HMOX1, CALY, CLEC11A, DBH, APOE, DR1, ENTREP3, IL17RC, DKFZP434A062, ADH5, C6orf62,
PHKB, ABCD3, NRP2, OR10J1, MELK, ARHGAP35, C5, TRIM13, COIL, HNRNPR, USP7, ATXN10, AURKA, MOCS2, ARHGAP19, NQO2, IGHM, FBXO9, ATP1A1, SLC27A3, ARHGAP33, CDH3, TRAPPC3, PTK2B, EN1,
MPP3, FOXC2, ERLIN1, KLHL22, NRF1, ASRGL1, RAB27A, NOTCH1, VAV3, CDHR1

Down-regulated or lower (20):
ANKRA2, ARHGAP15, ASGR2, BAHD1, BCL6, CDC42BPA, CSNK1A1, CYP2D6, EIF2B3, ESRRA, FGA, HLF, HLTF, HNRNPH2, HTR3A, IFNA2, KCNJ12, NALF2, NMT1, PTPRK

Gene list: CPC014 PC3 6H-BRD-A26199074-10.0
